BRD-K70415218_2-(4-(2-butoxy-5-chlorophenylamino)-6-(pyrrolidin-1-yl)-1,3,5-triazin-2-ylamino)ethanol wh-gc-round5-67_A549_6.0_h_10.0_um
Homo sapiens, Harmonizome dataset LINCS L1000 CMAP Signatures of Differentially Expressed Genes for Small Molecules

Set type: small molecule perturbation
Association: gene-small molecule associations by differential expression of gene following small molecule perturbation
Measurement: gene expression by L1000 assay

Increased expression (48):
1060P11.3, ANXA3, AREG, ARID5B, ATF3, BTG1, BTG3, CD52, CD9, CLC, CREB1, CXCL8, CYP4B1, DDIT4, DNAJB9, DUSP6, EREG, EVI2A, FHL1, G0S2, GFOD1, GSTO1, HERPUD1, KLF4, MAFF,
MAT2B, MREG, NAMPT, NFIL3, PDLIM4, PLAT, POLR2I, PSD3, PTGS2, RASA1, RGCC, S100A8, S100A9, S100P, SLC26A2, SLC38A1, SLPI, SPAG16, TIPARP, TSPAN7, TUBA1A, WNT5A, YPEL5

Decreased expression (24):
- CCL2 (C-C motif chemokine ligand 2)
- LSM5 (LSM5 homolog, U6 small nuclear RNA and mRNA degradation associated)
- CCL19 (C-C motif chemokine ligand 19)
- IGFBP3 (insulin like growth factor binding protein 3)
- HOXC6 (homeobox C6)
- PLK2 (polo like kinase 2)
- POLG2 (DNA polymerase gamma 2, accessory subunit)
- KBTBD11 (kelch repeat and BTB domain containing 11)
- IGFBP6 (insulin like growth factor binding protein 6)
- COL3A1 (collagen type III alpha 1 chain)
- GOLGA4 (golgin A4)
- PROM1 (prominin 1)
- IGFBP7 (insulin like growth factor binding protein 7)
- HSPB8 (heat shock protein family B (small) member 8)
- S100A10 (S100 calcium binding protein A10)
- EFEMP1 (EGF-like fibulin extracellular matrix protein 1)
- CA12 (carbonic anhydrase 12)
- VAV3 (vav guanine nucleotide exchange factor 3)
- SPRED2 (sprouty related EVH1 domain containing 2)
- CLU (clusterin)
- KPNA2 (karyopherin subunit alpha 2)
- CCN1 (cellular communication network factor 1)
- MATN2 (matrilin 2)
- PRC1 (protein regulator of cytokinesis 1)
